CPC009 A549 6H-BRD-A05565054-10.0
Homo sapiens, Enrichr library LINCS L1000 Chem Pert

Set type: genes differentially expressed after treatment with a drug or compound
Resource: https://clue.io/

Up-regulated or higher (57):
ABCA4, ADCYAP1, ADH5, ALMS1, APOC1, ARID4B, ASRGL1, BIRC5, BTBD2, BTF3P11, C2CD5, C5, CA14, CACYBP, CBFA2T2, CCDC30, CCDC40, CCL25, CDH3, CDHR1, CEP76, CHRDL1, CLCN7, CLINT1, CLTA,
CUL9, DBH, EPS8L2, FBXO9, G6PC2, GABBR2, GNB5, GPATCH1, GRID2, HNF4A, HTR5A, ID4, IGF1R, ITGA8, JPT2, KCNK5, LSM14A, MNAT1, NAXD, NOTCH1, NPEPL1, NPHP4, NPR1, NPRL3, NQO2,
NUDT7, OR10J1, REEP4, RPA1, SLC27A3, TBC1D1, TRIM13

Down-regulated or lower (12):
CCND3, COL2A1, DAXX, ATAD2, CD44, DR1, TATDN2, BCAN, IGHM, DDR1, ZMIZ1, GTF2E2
